# BRD-A23723433_-666_MCF7_24.0_h_10.0_um

Organism: Homo sapiens
Source: Harmonizome dataset LINCS L1000 CMAP Signatures of Differentially Expressed Genes for Small Molecules
Set type: small molecule perturbation
Association: gene-small molecule associations by differential expression of gene following small molecule perturbation
Measurement: gene expression by L1000 assay

Increased expression (72):
- SDC3 (syndecan 3)
- ALDH5A1 (aldehyde dehydrogenase 5 family member A1)
- MSN (moesin)
- VAMP1 (vesicle associated membrane protein 1)
- AGRN (agrin)
- TUBB6 (tubulin beta 6 class V)
- DEFA4 (defensin alpha 4)
- CCN2 (cellular communication network factor 2)
- H2AC6 (H2A clustered histone 6)
- DHCR24 (24-dehydrocholesterol reductase)
- TPSAB1 (tryptase alpha/beta 1)
- TPM1 (tropomyosin 1)
- EPAS1 (endothelial PAS domain protein 1)
- CRIM1 (cysteine rich transmembrane BMP regulator 1)
- CLC (Charcot-Leyden crystal galectin)
- CPA3 (carboxypeptidase A3)
- CYTIP (cytohesin 1 interacting protein)
- IGHM (immunoglobulin heavy constant mu)
- ZNF91 (zinc finger protein 91)
- H1-2 (H1.2 linker histone, cluster member)
- H2BC21 (H2B clustered histone 21)
- JUP (junction plakoglobin)
- IGLV3-19 (immunoglobulin lambda variable 3-19)
- ARHGDIB (Rho GDP dissociation inhibitor beta)
- NMU (neuromedin U)
- TCL1A (TCL1 family AKT coactivator A)
- MAGEA3 (MAGE family member A3)
- ABCC4 (ATP binding cassette subfamily C member 4 (PEL blood group))
- LYPD1 (LY6/PLAUR domain containing 1)
- RGS1 (regulator of G protein signaling 1)
- FN1 (fibronectin 1)
- NNMT (nicotinamide N-methyltransferase)
- SH2B3 (SH2B adaptor protein 3)
- CD40 (CD40 molecule)
- DPYSL3 (dihydropyrimidinase like 3)
- CD9 (CD9 molecule)
- TGFB1 (transforming growth factor beta 1)
- MS4A3 (membrane spanning 4-domains A3)
- NEB (nebulin)
- ALOX5 (arachidonate 5-lipoxygenase)
- NIBAN1 (niban apoptosis regulator 1)
- TIMP1 (TIMP metallopeptidase inhibitor 1)
- GABBR2 (gamma-aminobutyric acid type B receptor subunit 2)
- CAV1 (caveolin 1)
- TNFRSF21 (TNF receptor superfamily member 21)
- CCN1 (cellular communication network factor 1)
- TRHDE (thyrotropin releasing hormone degrading enzyme)
- GABRE (gamma-aminobutyric acid type A receptor subunit epsilon)
- VEGFA (vascular endothelial growth factor A)
- CAV2 (caveolin 2)
- ANKMY2 (ankyrin repeat and MYND domain containing 2)
- DLK1 (delta like non-canonical Notch ligand 1)
- RFTN1 (raftlin, lipid raft linker 1)
- ZMYND8 (zinc finger MYND-type containing 8)
- MAGEA6 (MAGE family member A6)
- FGFR2 (fibroblast growth factor receptor 2)
- CAST (calpastatin)
- PCLO (piccolo presynaptic cytomatrix protein)
- RGCC (regulator of cell cycle)
- ELANE (elastase, neutrophil expressed)
- 1060P11.3
- RPS6KA2 (ribosomal protein S6 kinase A2)
- MT1E (metallothionein 1E)
- PRG2 (proteoglycan 2, pro eosinophil major basic protein)
- NELL2 (neural EGFL like 2)
- FABP4 (fatty acid binding protein 4)
- ATP5PD (ATP synthase peripheral stalk subunit d)
- FSTL1 (follistatin like 1)
- TPSB2 (tryptase beta 2)
- ACTA1 (actin alpha 1, skeletal muscle)
- EREG (epiregulin)
- CSRP2 (cysteine and glycine rich protein 2)

Decreased expression (72):
AK4, AKR1B10, AKR1C3, AKR7A2, ARCN1, ATP6V1A, B4GALT5, BNIP3, CDK1, CDKN1C, CELF2, CHEK2, CLTC, CPS1, CRTAP, CRYL1, CXCL12, CYB5A, CYP1B1, DNAJB1, DNAJC12, DTL, EED, ESR1, FEN1,
FIS1, FXYD3, G3BP1, GATA3, GNPDA1, GOLGA7, H2AX, HADH, KAT6A, KDELR3, MAFB, MAP2K6, MBP, MKI67, MSH6, MTHFD2, NET1, NOLC1, NRIP1, PCLAF, PCNA, PPIF, PRKCD, PTGES, QDPR,
RAB31, RNASE4, RNMT, RRM1, SELENOP, SLC5A6, SLC7A1, SPG21, SRPRB, SRSF7, TFF1, TFF3, TLCD3A, TM9SF2, TMED10, TOMM70, TOP2A, TYMS, UBE2A, UBE2C, UCP2, USP1
